# MCF7 BOSUTINIB 10NM 24H

Organism: Homo sapiens
Source: Enrichr library Sciplex Drug Perturbation Signatures 2025
Set type: genes differentially expressed after treatment with a drug or compound
Resource: https://jaspar.elixir.no/

Up-regulated or higher (499):
UBE4A, SETD2, ANKRD50, CLTC, CLIP1, CYP20A1, UBE2G2, TRIM33, PKN2, ATXN7, PPFIBP1, KMT2C, FUCA2, SFSWAP, WDR33, SULF1, TXN2, RPLP1, COBL, PRKCSH, ERC1, FRAS1, ELF2, PRR14L, DDX6,
ASAP2, KLHDC3, CCSER2, WASHC4, VPS13A, SAMD12, COPG2, ZNF33A, LMBR1, PAWR, INPP4B, RPL7A, MYO5B, NFATC3, PSME4, POM121, HDGF, EHMT1, CHD8, SLX4IP, EI24, XIAP, MED13, RPS14, RPL39,
MRPS21, SND1, ALCAM, BCAS3, LIN9, RPS2, MZT2A, PIK3CB, GIGYF2, SURF4, KAZN, SEC63, NAA25, SENP6, ACSL3, LRP11, LRPAP1, JAK1, PDSS2, SLC9A2, MOB1B, HM13, CUL1, ERMP1, PTTG1IP,
RPL10A, WDR44, FCHO2, TPD52, PTBP2, TMTC2, BASP1, TGOLN2, PHLDB3, H3-3B, NONO, SSR1, MARCHF1, ZFR, CHML, FAM168A, CHD3, USP8, UBE3D, XPR1, PTBP3, CASZ1, TACC3, ATP11B, LRP5,
SACK1B, PLXND1, NSD1, PRPF4, CD47, TMX1, HIPK2, ATP5MC2, YME1L1, CA4, FAAH2, FXYD3, GIPC1, CPSF6, RSU1, UTRN, SNW1, ZFHX3, MARVELD2, PRPSAP2, SLTM, ZNF804B, CHURC1, MAPK14, IGFBP5,
CLSTN1, ZNF2, ZKSCAN1, MARCKS, ATXN1, FMN1, CLEC16A, CDC73, MLLT10, TRAPPC9, POLR1B, FUT8, DHX36, XRN2, ERBB3, JMJD1C, CTNND2, SET, CD63, BCL7C, PHTF2, MTREX, N4BP3, RHPN2, VPS13C,
SEMA3C, TTC17, CERS6, HIBCH, KIF1B, AP1S3, SLC35D4, MTSS2, RPS12, LLGL2, ANKRD23, EPHA6, SCFD2, ABHD3, CLU, CCT5, ZFYVE21, ILRUN, PPP2R2A, PCED1B, TPM3, RAB1A, ANKRD26, SYNE2, AHNAK,
PARD3B, TOP2B, RPL18, TAF11, PPP3CA, ADIPOR2, VPS13B, SMURF2, PRKAR1A, MRTFB, CPT1A, NF2, LRBA, SQLE, EEF2, EIF4G3, NPEPPS, R3HDM2, ZNF362, THRB, SLC10A7, PSD3, LPGAT1, DFFA, RPL23,
DOP1B, CALR, MYL12A, PRSS23, POTEF, HEATR6, SRFBP1, GPHRA, FHIP1A, YBX3, BABAM2, POLR1A, KRT80, PAFAH1B3, SAE1, TRA2A, IVD, NCOA4, SMAD3, TMEM120B, HIPK3, DSCAM, CHST11, MECP2, EPS8,
SOX4, SLC30A9, RPS21, ATP9A, HDLBP, SPG11, KCTD13, DHTKD1, TCAIM, NUBPL, KRI1, BICRAL, SPRED2, RPL19, DDB1, CADM1, MRPL13, FNBP4, MTMR3, TMSB10, TM9SF2, RPL27A, TAOK1, SLC7A2, CCT4,
DIAPH2, KATNBL1, ACBD6, RPS3, GDI2, SERPINH1, CUL4B, FDPS, RPL15, CDC42BPB, DAG1, ADGRG6, IGF1R, SMARCC1, ELP3, AP3B1, TSC1, TBL1XR1, COX7A2, MAML3, PIK3C2A, SFI1, TRIO, RDX, ELP2,
KIDINS220, RPL13A, SLC35E1, RNASE1, BMP7, DTD1, NOTCH3, RPLP0, SMIM14, ARL15, RPL4, APPBP2, RB1CC1, RNGTT, PSMD12, PXDN, SF3B3, PRR12, PTPRK, RPL7L1, BCAS4, PBX1, RBM6, MRTFA, FUBP3,
IMMP2L, GNB1, ATP5F1E, NRCAM, SETX, ALG3, YARS1, RPS8, P4HA1, SLC38A1, MAVS, SH3BGRL, PCDH7, ANO6, FNDC3A, SYDE2, HIVEP3, NUFIP2, MLXIP, NCKAP1, SSBP2, SLC43A2, DNASE1, SHANK2, ATP6AP1,
AHI1, TMEM164, DOCK7, RPLP2, SLC44A1, NRDC, AGO3, SSH2, NEBL, CAMSAP2, PTPRF, ACIN1, IARS1, RCOR1, TMEM131, MGAT5, PHPT1, ARFGEF1, HNRNPR, RPSA, TBC1D2B, ZNF281, NOP58, GREB1, PHF3,
METTL15, MESD, GPATCH2, LARP4, NCOA2, UBB, NIPAL2, PSMA7, TRIP12, ASTN2, EPHA4, BSG, MED12, PREX1, DENND1A, BAZ2A, MROH1, SH3BP5, PABPC1, RNFT2, TOP1, FLNA, ZMYND8, LIMD1, AGTPBP1,
CANT1, IQCK, RRM1, TAF2, CDK19, CNOT10, WNK1, SGMS1, RPL5, NVL, PHACTR4, PARP4, RPS18, AGR2, SYNCRIP, SLC25A21, TRAP1, RACK1, RBMX, MMAB, NSMCE2, USP54, PDE8A, LGALS3, IER5L,
PPP1R13B, SS18L1, PKP4, METTL2A, RPS9, ZNF43, DPY19L3, CCDC170, ARL6IP5, PHB2, GPR107, TMBIM6, MYBL1, EMC10, SMIM7, SLC25A24, MB21D2, TYW1, CST3, VGLL4, ATE1, TMX4, RPS29, CNNM2, PCNX4,
RALGAPB, EXOC2, RANBP2, ADAMTS17, ACAP2, RPL37, BPTF, OIP5, NPAT, TIAM2, PATJ, RPL23A, TUBGCP5, U2SURP, RPL38, SEC13, CMTM6, RPS24, ARSG, ECE1, FRYL, GLRA3, BRD4, SLCO3A1, RPS23,
RNPS1, ARL8A, CSTPP1, RPL11, TMED10, ZC3H7A, ANKLE2, ADAM10, PACS1, TCF25, GMDS, GYS1, GAPDH, RHOBTB3, TRIM56, EPS15L1, ZRANB3, NUCB2, NCAM2, LRSAM1, ERC2, EML4, PPP6R1, FGF13, C2CD3,
SYCP2, VKORC1L1, ARHGAP5, KLHL27, ZMYM2, EXOC4, FAF2, AKAP13, IRS1, PARD3, DDAH1, QSER1, RPS17, MVD, ATRX, PRKCE, UGGT1, WWP2, INTS2, VEZF1, RPL37A, BCL2L1, MTM1, USP34

Down-regulated or lower (498):
NR2F2, TENT2, LRP1B, TMOD3, RIGI, PPDPF, PTP4A2, AFF4, SQSTM1, EZR, NOLC1, YEATS2, TPX2, XRCC6, MDM4, NUDT14, ADNP, MPP7, SIRT2, DRC8, ATAD2, SPG7, PLCB1, KAT6B, TNPO3,
PKM, RNF115, RFX7, CENPK, ITGAV, ABTB2, OTUD7B, ZC3H18, ZNF592, SULF2, UBE2E2, KDM2A, BAG3, SAR1A, SIPA1L3, RAB6A, RAD9A, EPB41L2, PMEPA1, BRIP1, CELF1, MSI2, FOXA1, CDYL, SCUBE2,
BTN3A3, ENO1, FZD6, RAB7A, TMCC1, NPAS3, USP37, ZDHHC12, PTGES2, GTF3C2, SLC27A4, TIAM1, CMC2, REXO2, CPA6, ITCH, RLIM, UGDH, ZNF638, AREG, DTNA, PPM1E, DNMBP, UBR5, ADARB1,
WWOX, SPTAN1, SOAT1, MNAT1, ZNF148, TOP2A, G3BP2, RNASEK, IRX3, KPNA3, TINCR, LRMDA, TUBB4B, KDM2B, GFPT1, ADAR, YWHAB, UBL4A, HNRNPD, MAPK1, SNRPB, SGO2, PARD6B, HSPH1, SLC19A2,
CTSD, CLIC4, SCYL2, ORAI2, IQANK1, PRIM2, ACVR1, DAZAP2, BMPR1A, NRIP1, GALK1, XPO4, DLGAP5, TRRAP, CAPNS1, MBTD1, RAD51B, GSPT1, RSF1, ACTG1, ZNF718, RABL6, RNASE3, SYT12, COA1,
ZMYM4, VCP, THSD4, TXNDC11, RNF216, GOLGB1, TAF3, UBTF, CELSR2, FKBP4, ZER1, LRP10, PPM1D, TRERF1, AP1G1, BTBD7, RIPOR3, SCAF1, TCF12, MYH9, SLC25A33, ST13, ITPKC, NUMA1, GPATCH8,
TFF1, CCDC47, PRKAG2, MASTL, SLC1A5, DTNBP1, PRPF6, STAT1, ANKS1A, PTEN, MYL6, ATOSA, NDUFB9, HSPA5, ATP2A3, NAA40, SCD, SNX1, SCAI, RABEP1, KRT19, CARHSP1, PDS5B, MACF1, BRWD1,
ISG15, CLDN3, DNM2, PER3, KHDRBS1, SYNJ2, SDK1, UBE3A, SPATS2, ANKRD17, DDB2, HAT1, VAV2, PSME1, TIMCC, MYO1E, CASP8AP2, PIK3R1, FNBP1, MKI67, PCBP3, VPS35, KDM3B, RMND1, RPRD2,
GNPDA1, ATP8A2, OSTF1, LAPTM4A, SPIDR, NCOA3, DNAJC5, SCAMP4, PLEKHB2, NRP1, NDUFS1, ODF2, TMEM64, TMEM248, ABCA2, N4BP2, DDHD1, TXNDC15, FASN, CRIM1, RSRC1, KYNU, FKBP1A, FEM1C, PPM1F,
LMTK2, BCR, ARRB1, LDLR, UBTD2, RGS12, FAM91A1, KIF14, ARHGEF12, LMNB1, JPT1, HEATR5B, UBE2B, STC2, SENP5, HACD2, QPCTL, CUL3, CRADD, DCP1A, TBC1D9, UBE2M, CCDC14, CRY1, LARGE1,
LSR, RCOR3, TPST1, ARHGAP21, IRAK1, MIB1, ASH1L, CPLANE1, SPATS2L, CENPP, WEE1, GRB2, ADCY1, FAM13B, PPP6R3, ATP2A2, FTO, TBX2, PEAK1, NRG3, CA12, LARP1, MACROD1, GSK3B, FGF12,
COPE, RIMS2, HELZ, CLDN7, SMC4, PCNX1, RAP1A, PIP4K2A, RABGAP1, CCNK, ALMS1, NSD3, SH3RF1, STOX2, RNF169, TMED8, CAPZA1, KRT8, LOC112694756, SCMH1, ERH, CDK4, AMFR, FOXO3, USP25,
ESRP1, SYTL2, PLCH1, USP6NL, DAAM1, SLC39A6, BCL2L11, THRAP3, CLSTN2, YWHAE, TPI1, ANP32A, PRKAR1B, APBB2, MYB, EP400, GFRA1, SMARCA4, PIEZO1, CAPZB, UBA1, GNA14, EMP2, DDX17, ABHD2,
TTC28, TLK1, FAM222B, GRHL2, CHEK2, XPO7, ERBIN, CDC42SE2, ZBTB1, ACOT7, REEP3, PAN3, SEPHS2, NCOR2, WAC, MYO5A, TRPM7, EVL, HMMR, DSTN, TMEM258, WSB1, TANC2, SEC11A, PLXDC2,
KIF4A, UBC, CDK17, PITPNC1, R3HDM1, ANKS1B, SFPQ, GDE1, PHF12, LMNA, DLG5, YWHAZ, IFITM3, MLLT6, RPS4X, NPNT, TUFM, CBFA2T3, CNKSR3, PRKAR2A, MBOAT1, NUCKS1, WDR70, AK1, BZW2,
FARSB, NT5DC1, ZHX3, EIF2S1, AP2M1, DNAJC2, MUC16, MARF1, CLASP2, DNAJB6, ACAD9, PEX14, ECD, JARID2, GATA3, DYNC1H1, IGSF3, WDR62, HELZ2, STK24, KHDC4, POGZ, RAB33B, CUX1, TNRC18,
HCFC1, MAPK8, STK38L, SUPT6H, NHP2, FLNB, CSE1L, MED12L, LITAF, SUCLG2, STARD13, MEF2A, DNASE1L1, STRBP, EDF1, APRT, H1-10, LANCL2, FANK1, GALNT6, ZNFX1, ZNF609, KDM5B, WASL, PDCD7,
OSGIN2, FZR1, ALG8, ADAMTS19, PRKCA, QKI, WDR37, CHD1L, RBM47, FBXO11, LDLRAD4, SCAMP2, DDX42, DOCK1, KANSL1, TBL1X, ADAM17, OGDH, CBX4, RRP36, DCDC2, VOPP1, TOP3A, NRBP1, GTF3C4,
PCNA, CYBA, PPCDC, HCFC1R1, TMEM245, PI4KB, MAP3K3, TGFB1, P4HB, TCERG1, RPS6KB1, ARHGAP12, LPCAT1, AUTS2, TOGARAM1, HDGFL3, ZNF106, CEP128, SPAST, RGS3, TPM4, GNGT1, IPO7, SNRPA, CAPN2,
PPP4R3A, CENPF, PRKCH, AFDN, CAV1, PCNT, RBM15, CALCR, SCAPER, LIN52, CCNI, SHROOM3, EAPP, ZNF236, FRMD5, SPPL2A, CLASP1, MAP4K3, RAB31, HIF1A, CRABP2, DLGAP3, RAD21
